LPIN2
Homo sapiens, Harmonizome dataset LINCS L1000 CMAP CRISPR Knockout Consensus Signatures

lipin 2. Mouse studies suggest that this gene functions during normal adipose tissue development and may play a role in human triglyceride metabolism. This gene represents a candidate gene for human lipodystrophy, characterized by loss of body fat, fatty liver, hypertriglyceridemia, and insulin resistance. [provided by RefSeq, Jul 2008] (NCBI Entrez Gene Database, 9663)

Link: https://ncbi.nlm.nih.gov/gene/9663
Set type: gene perturbation
Association: gene-gene associations by differential expression of gene A following perturbation of gene B
Measurement: gene expression by L1000 assay

Increased expression (250):
WDR7, TMSB15A, C7, NUSAP1, GOLM1, IMPA2, SMC1A, AKR7A2, PRDX2, DCXR, TFPI, SLC3A1, OLFM1, IGFBP5, NTS, DNAJA3, DPYD, ANPEP, CHEK2, NRGN, PRKAR2B, SLIT2, FADS1, HMGB3, FXYD6,
SCD, PRKDC, PLN, ASF1B, PRPF4, SLC4A4, NCAPD3, ADGRL2, ZDHHC6, CCNF, SLC6A8, OIP5, POLE2, ANP32E, INSIG1, CDKN2C, TMT1A, HOPX, LIG1, FANCI, HADHA, ENPP2, RGS5, PTGER3, LAMP5,
CXCL12, IDH2, CYB5A, RAPSN, KIF15, LDB2, FBXO5, OLFM4, DMD, PKIA, DPYSL3, AGTR1, GBE1, HMGB2, SLC37A4, SHCBP1, DLGAP5, NEK2, ELOVL6, FASN, SEMA6A, LRRC17, DHCR24, NANOG, ADH1B,
MTHFD1, HOXC6, GSTM3, AP2S1, GINS1, GTSE1, HELLS, AOX1, NUDT11, TMEM38B, FOXM1, NCAM1, KIF11, ENO2, KIF20A, GUCY2C, ALPL, MAB21L2, PLA2G2A, FBP1, AKR7A3, PPP3CB, SPC25, GNAI1, PIMREG,
MDFIC, BIRC5, PCLAF, ADIRF, LMNB1, HBB, FIS1, TFDP1, CENPX, RTN1, SRGN, PCK1, NMU, SIVA1, LSM5, GINS2, PITX3, RMI1, PRC1, PLK1, MYBL2, SFRP1, TIMM22, SUCLG2, DIRAS3,
NR3C2, UQCRC1, ARL6IP1, SNRNP25, HILPDA, SETBP1, PBLD, RAD51AP1, MCM6, CIAO3, POLD3, LYVE1, ERLIN2, SERPINB9, NQO2, GINS3, KIF4A, SERPINB4, NEIL3, TNS1, ICMT, STMN2, MT1E, TXNL1, NETO2,
BANK1, MATN2, TPGS2, OGN, CDKN1B, H2AX, CLIC2, XPO7, ARMCX1, CA9, RPA3, POLA1, KRT1, PRIM1, EGLN3, CYP2C18, NSD2, GSTT2, NEFM, VCAM1, ADGRL4, C14orf132, FGFR1, RPS5, LGR4,
NHS, ESPL1, HAPLN1, DTYMK, KRT2, ACYP1, JCAD, CXCL6, SMC2, TYRP1, CYTL1, P4HB, CCL19, AURKB, IGF1, RAD51, COL3A1, TRMT5, PRDX3, GSTA1, CNN3, CDC7, CSF2RB, PARPBP, MAOB,
SNRPA, PIGN, LPCAT1, BRD3, ZNF423, CDC45, CXCL14, FBL, FAT4, FGL2, DET1, ITSN1, DACH1, DZIP1, TFF3, COL1A2, ADRA2A, HMGB1, C1orf54, POGLUT2, ARHGAP19, PAFAH1B3, MAOA, HPF1, ATP1A2,
PPP1R1A, CDT1, KIF18B, TMPO, FECH, GPI, DNMT3B, LBR, TMEM106C, ALDOC, CLEC10A, NID1, UCHL1, HNRNPD, DES, CCNE2, DUT, EIF2S1, ECT2, KIF18A, EPRS1, MEIS2, COL14A1, NR2F2, EIF3K

Decreased expression (249):
MAP7, ATF3, IFI27, HSPA1A, PERP, KRT7, GPRC5A, MX1, INHBA, KYNU, IFI6, LTF, HMOX1, SAT1, CDKN1A, TPD52L1, TGFBI, RCAN1, CADM1, ANXA1, ISG15, KRT5, LAMC2, IFIT1, DNAJB2,
SIK1, KRT19, ECM1, TM4SF1, IFI44L, UBE2L6, IRF7, PRSS23, HSPA2, SERPINB2, DSP, S100A11, ISG20, ALOX5AP, KRT14, RGCC, CFB, TACSTD2, KRT17, DHRS2, CD55, FOLR1, THBS2, PARP12, PXDC1,
H2BC5, CHAC1, TNFAIP3, ASNS, TIPARP, KRT23, GADD45A, SP100, SLC7A5, JUNB, PPP1R15A, CXCL8, YBX3, PRAME, COBL, SPATS2L, APOD, PIP, SSX1, MXRA5, SLC5A6, SGK1, C5AR1, H2AC6, NEU1,
TNFRSF12A, PTP4A1, POLDIP2, MVP, KRT18, DUSP10, CRYAB, METRN, DKK1, PGGHG, IRF9, FOSB, SYNGR3, ZDHHC11, IER5, CXCL10, CD59, MMP7, NAMPT, SCGB2A1, TUFT1, CD14, EPS8L2, TRIM29, GABRP,
IFIH1, LBH, PMEPA1, GALNT3, ITGB4, CST1, COL11A1, SLPI, PLAUR, SCGB2A2, SCGB1D2, ZFP36, IVNS1ABP, COCH, INPP4B, GPNMB, SPATA20, H2BC12, MYC, MYOF, DNAJC12, IFI44, SLC1A1, GLUL, RELB,
USP18, MAP1LC3B, EMP1, AMIGO2, QPCT, P4HA2, ANXA3, HSPA6, BIK, MCOLN1, CEACAM6, FHL2, SLC3A2, AZGP1, CEMIP, IFITM1, HTATIP2, PCDH9, SLC38A1, WIPI1, CNPY3, FOSL2, RABGAP1L, COL4A5, RND3,
SLC39A8, CSTA, ATF4, S100A8, BECN1, HSPB1, USP47, ADM, CD163, MYO1E, RTP4, NCF2, FN1, ZBED2, GRN, ZNF394, DUSP1, CD9, IFI35, ATP6V0E1, STK26, CTSD, SIRT3, LCN2, IFRD1,
OAS1, MAGEA3, PTPRK, OAS3, FTH1, BTG1, PPFIBP2, MYO6, LCP1, LIMK2, YPEL5, COG7, CCNA2, ELOVL1, AREG, CLEC5A, PSAP, KIF5B, ZMAT3, TAP1, FNDC3B, OGA, ZYX, PRSS21, IRF6,
LAMB3, OAS2, LEF1, PLEKHB1, KLF5, SLC26A2, S100P, TRIP6, OLR1, STXBP2, PELI1, HERC6, INAVA, LHFPL2, HSPH1, OPN3, DDIT3, BTG2, LIF, ARAP2, KLF6, GABARAPL1, HLA-DQA1, BAZ2B, RALA,
TNFRSF21, GTPBP4, SNAI2, RIGI, DNAJB1, CYB5R2, RGS16, TNFRSF10B, ABCG1, SLC7A11, HTRA1, SWAP70, NPC1, MYRF, LYPD1, COL9A2, PMAIP1, ZKSCAN1, RIPK2, ADAM10, VAMP8, IL1A, TSPAN13, S100A10
